Organism: Homo sapiens
Source: Harmonizome dataset Carcinogenome Chemical Perturbation Carcinogenicity Signatures
Set type: small molecule perturbation
Association: gene-small molecule perturbation associations by differential expression of gene following small molecule perturbation
Measurement: gene expression by L1000 assay

Increased expression (27):
- NR3C1 (nuclear receptor subfamily 3 group C member 1)
- CIAO3 (cytosolic iron-sulfur assembly component 3)
- ABCC5 (ATP binding cassette subfamily C member 5)
- E2F2 (E2F transcription factor 2)
- ATP11B (ATPase phospholipid transporting 11B (putative))
- PNKP (polynucleotide kinase 3'-phosphatase)
- CGRRF1 (cell growth regulator with ring finger domain 1)
- NOSIP (nitric oxide synthase interacting protein)
- TAC4 (tachykinin precursor 4)
- VAV3 (vav guanine nucleotide exchange factor 3)
- PAF1 (PAF1 component of Paf1/RNA polymerase II complex)
- BTK (Bruton tyrosine kinase)
- EPHA3 (EPH receptor A3)
- GPER1 (G protein-coupled estrogen receptor 1)
- VGLL4 (vestigial like family member 4)
- IKBKE (inhibitor of nuclear factor kappa B kinase subunit epsilon)
- SLC27A3 (solute carrier family 27 member 3)
- NOTCH1 (notch receptor 1)
- HYOU1 (hypoxia up-regulated 1)
- STAG3 (STAG3 cohesin complex component)
- TIAM1 (TIAM Rac1 associated GEF 1)
- MEST (mesoderm specific transcript)
- DIPK1A (divergent protein kinase domain 1A)
- BIRC7 (baculoviral IAP repeat containing 7)
- WDTC1 (WD and tetratricopeptide repeats 1)
- PMM2 (phosphomannomutase 2)
- PRR15L (proline rich 15 like)

Decreased expression (23):
CCNB2, ITGAE, ZMIZ1, SLC5A6, LDHD, EGF, CDKN1B, EIF5, OXA1L, LAP3, TARBP1, DHRS7, PEG10, SNX11, GNAS, GTF2E2, P2RX5, MAP4K4, C2CD5, GLOD4, PKIG, EIF1B, ZNF586

Gene set: CRCGN012_HEPG2_24H:K04
2-chloroacetophenone 5.05 um perturbation at 24 h in HEPG2 (Carcinogenome)
